Gene set: Roscovitine
Species: Homo sapiens
Database: Enrichr library LINCS L1000 Chem Pert Consensus Sigs
Set type: genes differentially expressed after treatment with a drug or compound
Resource: https://maayanlab.cloud/sigcom-lincs/#/Download

Up-regulated or higher (243):
GYS1, ATP1A1, MIEF1, DSP, TNFRSF10B, P4HTM, APLP2, NUP62, NCAPD3, PALLD, RUNX3, PDZK1IP1, LPCAT1, CKLF, MCM5, FAM216A, MYH10, PLAT, PPRC1, MOAP1, COG7, NDUFS8, ACTN1, RAD51, ADCY3,
UNG, PPIF, EHBP1L1, MCM10, APEH, AGT, HNRNPAB, WEE1, MCM4, ICMT, NPAS2, PODXL, B4GAT1, RRP1B, SPINK2, ETFB, SLC22A5, FJX1, MRPS2, CDCP1, PMPCA, DHRS11, MCM3, HLA-DQA1, TRIP13,
ACOT7, ADO, CAD, GAL, CLNS1A, TFPI2, MUC16, CCNE2, ESR1, COL4A1, PHLDA2, PPM1G, KRT8, NOP16, NUP210, WWC1, CXCL2, RET, LRPPRC, FEN1, RFC2, PIH1D1, GSTM3, PRKDC, SOX9,
MPHOSPH9, FANCG, ALG8, DEGS1, RRM1, JAG2, SAMM50, PGC, ASRGL1, PI3, OLFM1, TRAPPC3, IL32, FLNA, MCM6, PTGER4, VCL, PLEKHJ1, PUM3, CHERP, WT1, MCM2, PRR7, CDK2, CPSF1,
LTBP3, LMNB2, TIMM13, KRT18, LRRC59, CCNE1, TIMCC, CHAF1A, GGT1, ABLIM1, PTDSS1, AHCY, LAPTM4B, MECOM, B4GALT5, RBP1, BOP1, HADH, RPIA, SUPT16H, SCRIB, SCGB2A1, EGR2, SLC12A8, PNMA8A,
DDX21, SPINT1, SPRY4, DCTPP1, TUBG1, TSEN34, NAT10, NT5DC2, FOSL1, C3, PBX3, CCDC86, PPM1F, CCND3, PCSK1N, PGM1, APLP1, TIMM22, PNMA1, BEX3, CXCL1, STK25, PCYOX1L, BATF3, SCLY,
LAMA5, COL18A1, IFRD2, LIG1, SMARCD3, TMEM97, L1CAM, MLEC, PDCD11, UBE3B, TRRAP, CDC6, PUS1, SLC25A1, MYBL2, MTCL1, POLD1, ACO2, THOP1, SRR, PFKM, NACC2, TSPAN3, LIF, ENO2,
ATP2A2, SEZ6L2, UBE2G2, SPATA20, PFKP, SPON1, SACS, CDH1, COL5A1, RPA1, ANOS1, ZNF512B, NOLC1, PAEP, SCG2, CXCL14, CFB, PFAS, F2RL1, OBSL1, YTHDF1, PUS7, CDC25A, AHCYL1, GEMIN4,
ALDH18A1, SLC20A1, WDR3, SIRT3, CDC45, CKB, CLUH, SDF2L1, SRRT, ADGRL1, NCOR2, PAICS, DTL, TGM2, DEAF1, ATP6V0E2, TFF1, FLT3, KRT7, TNFAIP2, SRM, MXRA5, PDZK1, SLC39A14, ABCE1,
TNFRSF25, BHLHE41, SDHA, FXYD6, PLCB3, SCUBE2, ABCF2, PFKL, GPC3, PIDD1, TARBP1, NXN, DUSP7, SKP2, TFRC, LGALS3BP, ANAPC1, CTPS1

Down-regulated or lower (245):
ABCA8 ADI1 ADIRF ADRB2 AKR1C1 AKR1C2 ALOX5 AMIGO2 ANXA1 APOD AQP3 AQP9 ARHGAP5 ARMCX1 ASNS ASPM ATF4 ATF5 AUTS2 AVPI1 BAZ2B BLNK BNIP3L BTG1 C1QA
C1QB C3AR1 C5AR1 CAV2 CBLB CCDC28A CCN3 CCNB2 CCNG2 CD14 CD163 CD55 CDC20 CEACAM5 CEACAM6 CEMIP CFD CHAC1 CHI3L1 CHIC2 CITED2 CKS2 CLC CLEC2B CLEC7A
CPA3 CRISP3 CSGALNACT1 CST3 CSTA CTH CTSL CTSS CXCL12 CYB5R4 CYBB CYP4F3 DCN DDIT3 DDIT4 DHRS3 DKK1 DNAJB2 DNAJB4 EAPP EFEMP1 EIF5 ELANE EPS8 EVI2A
F13A1 FAM13A FAXDC2 FCER1G FEZ1 FGF13 FOXO4 FPR1 FTH1 GABARAPL1 GGH GLRX GLUL GNAS GPNMB GPR37 GRN GTPBP8 GULP1 HBB HBD HBP1 HERPUD1 HGF HMGB2
HMGB3 HMGCR HMMR HMOX1 HOXC6 HSPA2 IFI30 IFI6 IGFBP5 IL1R1 IL33 INSIG1 IRS2 JARID2 JCHAIN KCNJ2 KCNS3 KDM3A KIF20A KLF2 KLHL24 LGALS3 LHFPL2 LMBRD1 LMO4
LPAR6 LTBP1 LTF LUM LXN LY96 MAF MAFB MAGEA3 MAGEA6 MAN1A1 MAP1LC3B MAT2B MGP MKNK2 MMADHC MNDA MOSPD1 MPO MS4A1 MS4A3 MT1E MT1F MT1G MT1H
MT1HL1 MT1M MT1X MT2A MTUS1 MYLK NDC80 NDUFS4 NFAT5 NPTX2 NR1D2 NRN1 NUPR1 PDCD4 PDP1 PLBD1 PLCB1 PLIN2 PLK1 PLN PLPP1 PNRC1 POU2AF1 PPP2R3C PRTN3
PTGDS QKI RAP2A RARRES1 RELB RGS13 RHOB RHOBTB3 RIN2 RNASE1 RNF13 RPS27L RRAGD RUBCNL S100A11 S100A12 S100A8 S100A9 S100P SAP30 SAT1 SDCBP SELENOP SERINC5 SERPINB5
SGK1 SH3BGRL SIRT1 SLC12A2 SLC31A2 SLC38A2 SLC7A7 SPP1 SQSTM1 SSBP2 STOM STX7 TBL1X TCN1 TFPI TGFBI TGFBR3 TGIF1 TLE4 TLR4 TMEM47 TMSB15A TMT1A TMX4 TNFSF10
TPBG TPD52L1 TPSAB1 TPSB2 TRIB3 TSC22D1 TSC22D3 TTK TXNIP TYROBP UAP1 UBE2B UFL1 UGP2 UXT VAT1 VSIG4 YPEL5 ZBTB16 ZHX2
